Gene set: ARIH2
Species: Homo sapiens
Database: Harmonizome dataset LINCS L1000 CMAP CRISPR Knockout Consensus Signatures
Description: ariadne RBR E3 ubiquitin protein ligase 2.  (NCBI Entrez Gene Database, 10425)
Link: https://ncbi.nlm.nih.gov/gene/10425
Set type: gene perturbation
Association: gene-gene associations by differential expression of gene A following perturbation of gene B
Measurement: gene expression by L1000 assay

Increased expression (250):
HSPA1A, HSPB1, TPD52L1, TGFA, IGFBP5, TXNIP, FHL1, G0S2, NRCAM, CA2, IL13RA2, SCG5, NDN, NUSAP1, TSPYL5, SERPINB2, KRT15, MDK, HSPH1, BTF3P11, TFPI2, KRT6A, TUBB6, MYL6B, DKK1,
TPD52L2, BMP2, PKIA, BAG3, CAPN2, GEM, XPO7, ADM, RHOB, CDKN1A, KLK11, RBM34, GPX3, SCN3A, IFI27, CST1, PALLD, GULP1, PDE8B, SLC39A14, PAM, CLTB, ISG20, TRIM16, SFRP1,
ZMAT3, DDIT3, AIM2, SLN, ASS1, IL1RN, TYMS, HK2, PITX1, RTL8C, F3, FGFBP1, ENO2, DUSP5, LY6D, AMACR, YTHDF1, PLIN2, ZNF91, GJA1, GAPDH, CRCT1, CRK, CAST, IKBKE,
ABCC3, TPBG, CTTN, SELENOT, PI3, MX1, S100A14, GOLM1, CRABP2, IL1R2, ABAT, IL32, PTPRK, CAV2, TMPRSS11E, OXSR1, MYBPC1, S100A7, UQCRH, ATF3, CHI3L2, ZIC1, MAGEA1, CHMP2A, PDZK1IP1,
SPINT2, SCEL, EGR1, IFI6, ALDH1A3, STAT1, POU2AF1, NPRL2, CHAC1, FXYD5, MBOAT7, SMURF2, GAP43, ROBO1, PFKM, CHST15, PCLAF, F2R, TRH, SLC30A1, HES1, RBM48, SLC16A1, CCN3, UBXN7,
HOMER3, ODAM, ST3GAL5, HSPA8, TLK2, CDA, PAX5, BUD23, PDLIM4, SLC6A14, ECM1, CHCHD3, TSC22D2, TNFSF10, ITGA3, GALNT6, ARID4A, CCNG2, ELL2, FBN2, JUNB, CXADR, HBEGF, EGR3, PPP2R2A,
RHCG, KLK13, SERPINB1, PPID, IRF9, GAL, SERPINB8, SPINK5, BHMT2, MLLT11, ARPP21, VPREB3, NIBAN1, CNOT4, ACTB, IFI16, FGL2, RGS17, CHRM3, PTGES, INPP4B, SPRR1B, VAMP8, H2AC25, KLF6,
FRZB, IFIT1, HSPA5, AKAP12, SPOCK1, LCN2, SSX1, KRT13, H1-0, CTNNAL1, PLOD2, MOXD1, MYOT, NKX3-1, ZFPM2, ZNF423, POLDIP2, DUSP6, ECHDC2, MTUS1, AMMECR1, AMOTL2, RRAS2, CLDND1, EMC3,
ANXA3, EFEMP1, SLC2A1, CD40, BANK1, NEAT1, NMD3, NDRG4, LIF, RASSF1, PSG5, DSP, MS4A1, PGGHG, ANKRD28, CREG1, RUNX1T1, ZNF394, FN1, CD59, ARL6IP5, CREB5, RIOK3, F13A1, MAGEH1,
CLCA2, HSPE1, RIT1, MALL, ISG15, DSG3, HACD3, COG2, ADPRM, CAV1, IFIH1, DDR2, ING3, UBE2E3, TMOD1, CD34, MRPS16, SNHG32, HSPA6, PCBD1, IL6ST, NLRP2, RHOBTB3, PBXIP1, EEF1A2

Decreased expression (249):
ANPEP, PLK1, GAS1, DACH1, ADO, IDO1, FGFR3, TAGLN, MB, SIDT2, SELENOP, COL5A2, DPYSL3, CCL18, SPON1, FASN, CCDC92, AUTS2, XYLT1, CERK, RAPSN, AKR7A2, SPRED2, AZGP1, MLEC,
HOXB2, HEPH, MAP7, ASRGL1, NPDC1, TMEM158, GPNMB, DMBT1, TPSAB1, ANXA4, CDKN1B, NPEPL1, GZMB, SPARC, NTS, RGCC, IDH2, ST6GALNAC2, CPB1, DCXR, GPR183, RPS6KA2, XPNPEP1, LGALS4, PMP22,
ALDH4A1, ALPL, ID4, NR2F1, ID1, DMAC2L, NFATC4, SPEN, PCK1, BCAT2, CEACAM6, SH3BP4, HNMT, ACP5, GTF3A, USP22, NBL1, SRGN, AKR7A3, FABP1, SNX10, RAB31, SLC16A5, DGKZ, SLC3A1,
BIK, MGAM, VAV3, CPA3, NNMT, CLEC11A, ADGRE5, RTN2, CXCL3, SLC37A4, ALDOB, SYBU, TPM2, COL5A1, TYROBP, CLC, WT1, ZCCHC14, ZC3H4, CNN1, TNFAIP6, NEFH, NACC2, MEIS1, ENPP1,
MYB, KRT18, STON1, RAB21, TEX30, DDAH1, MSLN, GOLT1B, G3BP1, HOXA5, HOXB6, GATA2, PCK2, CHKB, GPR137B, CDH1, SPINK2, SEPTIN10, ZBTB16, SFTPD, SEMA5A, ERBB2, GNAI2, NID1, WASF2,
MYH11, TOR1A, ELOVL2, CPNE1, TBC1D16, TSPAN8, SKP2, TUBA1A, LDLRAD4, PIPOX, YKT6, RBBP8, RPA3, NEMP1, HOPX, DUSP2, LRRC15, BLNK, RCAN3, SERPINI1, GYG2, FAR2, MAZ, PIP, SCGB1D2,
CYB561, OBSL1, TSEN2, TCTA, TST, THY1, SERPINF1, ARID1A, PHGDH, CHST1, FOXM1, PEBP1, SGPL1, RNF19B, ACTA2, LGALS13, GLB1L2, MYO9B, FOXA1, TOP2B, XIC, MUC4, SLAMF7, IL1R1, DDHD2,
WSB2, BEX1, FCER1G, PTGER2, SLC2A10, ITPK1, CDR2L, CYP4B1, UNC119B, VRK1, TNS1, ST18, ANXA11, FSD1, PAK4, KEAP1, SEZ6L2, C4BPA, CRISPLD2, IMPA2, SCGB2A1, DCPS, NCAPD3, FBXO21, TRPV2,
LGR4, PRR15L, CDC42BPB, KAZN, PDCD4, COPS7A, DOCK10, SERPINA6, TOX3, GJB1, GPX2, NETO2, GPRC5C, SQLE, GBP1, TBC1D9B, NUP62, CPT1A, TMPRSS4, CDH5, SPOCK2, ZSCAN18, KLHL21, POLD2, HGSNAT,
CD320, RAMP3, TBC1D1, PTGER4, RABAC1, PARVA, NXT2, ELF5, SFRP4, DNMT3B, EXPH5, ZW10, IQCE, TMEM231, CEBPA, SMARCC1, SMC3, CCT2, ANGPT1, CDKN2A, GPC1, TECR, PDLIM1, TARBP1
